Organism: Homo sapiens
Source: Enrichr library LINCS L1000 Chem Pert
Set type: genes differentially expressed after treatment with a drug or compound
Resource: https://clue.io/

Up-regulated or higher (48):
- ACTG1 (actin gamma 1)
- ADH5 (alcohol dehydrogenase 5 (class III), chi polypeptide)
- AMACR (alpha-methylacyl-CoA racemase)
- ASRGL1 (asparaginase and isoaspartyl peptidase 1)
- ATAD2 (ATPase family AAA domain containing 2)
- ATP6V1E1 (ATPase H+ transporting V1 subunit E1)
- BHLHE40 (basic helix-loop-helix family member e40)
- BRCA2 (BRCA2 DNA repair associated)
- C2CD5 (C2 calcium dependent domain containing 5)
- CARMIL1 (capping protein regulator and myosin 1 linker 1)
- CASKIN2 (CASK interacting protein 2)
- CCKAR (cholecystokinin A receptor)
- CCL25 (C-C motif chemokine ligand 25)
- CD81 (CD81 molecule)
- CDHR1 (cadherin related family member 1)
- CLN3 (CLN3 lysosomal/endosomal transmembrane protein, battenin)
- CRBN (cereblon)
- CYP2W1 (cytochrome P450 family 2 subfamily W member 1)
- DICER1 (dicer 1, ribonuclease III)
- DPT (dermatopontin)
- DYNC2LI1 (dynein cytoplasmic 2 light intermediate chain 1)
- ECD (ecdysoneless cell cycle regulator)
- EDA (ectodysplasin A)
- ENDOU (endonuclease, poly(U) specific)
- ERGIC3 (ERGIC and golgi 3)
- GJB5 (gap junction protein beta 5)
- HDGFL3 (HDGF like 3)
- HSP90B1 (heat shock protein 90 beta family member 1)
- HSPH1 (heat shock protein family H (Hsp110) member 1)
- IGHM (immunoglobulin heavy constant mu)
- KAT7 (lysine acetyltransferase 7)
- KHDRBS3 (KH RNA binding domain containing, signal transduction associated 3)
- KRT12 (keratin 12)
- MAP2K2 (mitogen-activated protein kinase kinase 2)
- MCM3 (minichromosome maintenance complex component 3)
- MELK (maternal embryonic leucine zipper kinase)
- NRG1 (neuregulin 1)
- PAX4 (paired box 4)
- PRDX6 (peroxiredoxin 6)
- PRY (PTPN13 like Y-linked)
- PTK2B (protein tyrosine kinase 2 beta)
- RASGRP2 (RAS guanyl releasing protein 2)
- SH3BP5 (SH3 domain binding protein 5)
- SIRT3 (sirtuin 3)
- SLC27A3 (solute carrier family 27 member 3)
- TANK (TRAF family member associated NFKB activator)
- TLCD3A (TLC domain containing 3A)
- ZNF586 (zinc finger protein 586)

Down-regulated or lower (34):
ALPL, ANK2, APOOL, ASGR1, ATIC, ATP2B2, ATXN2L, BICD2, BLNK, BLOC1S1, CACYBP, CAD, CCDC33, CCDC40, CDH17, DCP1A, DCPS, DNASE1L2, DYRK2, EGFR, FUBP1, HAVCR1, HESX1, HSPG2, IL15,
IL1R1, NRAS, OAZ2, PPP2R5A, SNTB2, SPAG7, TUBB6, WDR83OS, YRDC

Gene set: CPC006 MCF7 6H-bo2 (inhibits rad51)-40.0
